# PRICKLE1

Organism: Homo sapiens
Source: Harmonizome dataset CM4AI KOLF21J CRISPRi Gene Perturbation Atlas
Set type: gene perturbation
Association: gene-gene perturbation associations by differential expression of gene A following perturbation of gene B
Measurement: gene expression by RNA-seq

prickle homolog 1 (Drosophila). This gene encodes a nuclear receptor that may be a negative regulator of the Wnt/beta-catenin signaling pathway. The encoded protein localizes to the nuclear membrane and has been implicated in the nuclear trafficking of the transcription repressors REST/NRSF and REST4. Mutations in this gene have been linked to progressive myoclonus epilepsy. Alternate splicing results in multiple transcript variants. A pseudogene of this gene is found on chromosome 3. [provided by RefSeq, Sep 2009] (NCBI Entrez Gene Database, 144165)

Increased expression (233):
OR2A1, ZNF492, GPR52, IGFL3, SPATA31A6, PRICKLE4, NANOS2, CX3CL1, ZEB2, LRRC56, LRRC53, FAM167B, VTN, FGF23, NCAN, RAET1G, USH1G, P2RY6, RNF151, NCBP2L, CFHR3, XPNPEP2, ELF4, IL11RA, CSTL1,
PAX5, SLC37A2, LGALS9, CHRNB2, TPPP, ITIH6, CFAP54, CLCF1, TLDC2, TPH1, HIGD1C, B3GNT9, TMEM89, PSCA, EPHX4, MANSC4, SLC30A4, REN, BRINP2, HAS1, SFTPD, BSX, GNAT3, SLC28A2, RHOJ,
ACOT1, CIMIP2B, GNGT2, FKBP6, MYH2, RHCE, HEY1, OR2T8, TMPRSS6, TMPRSS3, PROC, GRAP, IRAG2, CCN5, CFAP141, SPMIP6, SPATA31H1, CSP2, LOC124903233, H4C12, H3-7, EZHIP, CFAP107, ODAPH, MPIG6B,
TSPAN8, GPR37L1, CYP3A7, FAM178B, IDO2, ANXA10, FCER2, OLAH, ACTA1, LTBP2, CFAP99, PTPRB, S1PR5, IL6, MYH13, KCND1, GATA3, MS4A5, TUBA4B, ACE2, PABPC1L2A, VCX3B, ALG10B, EXOC3L1, SPDYE17,
PCDHA7, ANXA2R, C2CD4B, CT55, CFAP61, RIPPLY2, MRLN, CYP8B1, CRYBA4, RTBDN, ECE2, CPZ, GNG8, GOLGA8Q, AGAP2, PLA2G12B, NR5A1, GPR68, CTSS, OR56A1, DNAH12, HLA-DOB, EVPLL, ENTPD2, MAMLD1,
SERPINA5, RGCC, GRIN3A, GOLGA6D, PDZRN4, KLF5, BPI, FBXO40, KLK3, SERPINB11, ADGRA1, C2CD4A, SVOP, PTGDS, CD33, PRAP1, LMX1B, PTX3, IL10RA, ANXA1, ANXA9, SMPD1, C22orf31, GOLGA8N, ANGPTL7,
GPR179, MMP12, SERPINC1, CLNK, LPO, IRX1, CD38, TRPM2, LAMP5, EPO, CARD6, PFN4, ITLN2, SEL1L2, CD28, SOSTDC1, MST1, SLITRK1, MT1M, ETV3L, GH2, EFCAB12, KCNJ10, CASQ2, FGF16,
DNAAF3, HEBP2, TINAGL1, MAP3K6, GDPD1, IL15RA, KBTBD3, TGFBI, HROB, XKR7, CLASRP, HPCAL4, MBLAC1, FMO3, FAM47E, FZD9, GOLGA6L10, TMEM177, HNRNPL, SMOC1, IAPP, ZNF837, ZNF470, ENPP1, TAOK2,
SOCS1, DDX10, PHOSPHO2-KLHL23, NBDY, CRABP1, YBX2, METTL9, SEC14L1, DNM2, C19orf33, PGS1, RNF123, GRIP2, IL6ST, MAP7D2, CLK1, PPIA, TSPYL5, BCHE, MRPL42, TFIP11, INPP4B, APOLTP, ATIC, GPR63,
MED29, TADA3, TSPYL4, ARL6IP4, RGS6, ELP2, TMEM97, IFT70B

Decreased expression (140):
- BMPER (BMP binding endothelial regulator)
- CCPG1 (cell cycle progression 1)
- SLC24A5 (solute carrier family 24 member 5)
- ZC3HAV1L (ZC3HAV1 like)
- TOM1L2 (target of myb1 like 2 membrane trafficking protein)
- IL23A (interleukin 23 subunit alpha)
- MALRD1 (MAM and LDL receptor class A domain containing 1)
- VWA8 (von Willebrand factor A domain containing 8)
- KCNH6 (potassium voltage-gated channel subfamily H member 6)
- PTGES3L (prostaglandin E synthase 3 like)
- CYP39A1 (cytochrome P450 family 39 subfamily A member 1)
- S1PR3 (sphingosine-1-phosphate receptor 3)
- SCAND3 (SCAN domain containing 3)
- PLAAT5 (phospholipase A and acyltransferase 5)
- ZNF223 (zinc finger protein 223)
- SULT1A1 (sulfotransferase family 1A member 1)
- IER5L (immediate early response 5 like)
- NUTM2A (NUT family member 2A)
- PRSS50 (serine protease 50)
- KMO (kynurenine 3-monooxygenase)
- ADGRG1 (adhesion G protein-coupled receptor G1)
- C1orf167 (chromosome 1 open reading frame 167)
- PCDHB16 (protocadherin beta 16)
- CD80 (CD80 molecule)
- CHL1 (cell adhesion molecule L1 like)
- F2 (coagulation factor II, thrombin)
- PGBD4 (piggyBac transposable element derived 4)
- FTCD (formimidoyltransferase cyclodeaminase)
- TDRD1 (tudor domain containing 1)
- NPY (neuropeptide Y)
- SLC16A8 (solute carrier family 16 member 8)
- MEIOB (meiosis specific with OB-fold)
- PLCXD3 (phosphatidylinositol specific phospholipase C X domain containing 3)
- ADAM20 (ADAM metallopeptidase domain 20)
- CPED1 (cadherin like and PC-esterase domain containing 1)
- PCDHGB6 (protocadherin gamma subfamily B, 6)
- GAB3 (GRB2 associated binding protein 3)
- PNMA8C (PNMA family member 8C)
- PLEKHN1 (pleckstrin homology domain containing N1)
- LRRC24 (leucine rich repeat containing 24)
- RAG2 (recombination activating 2)
- RAG1 (recombination activating 1)
- NFIX (nuclear factor I X)
- EPHA5 (EPH receptor A5)
- PNMA8B (PNMA family member 8B)
- MOG (myelin oligodendrocyte glycoprotein)
- CDH22 (cadherin 22)
- ODAD1 (outer dynein arm docking complex subunit 1)
- LOC112694756 (uncharaterized LOC112694756)
- CCDC183 (coiled-coil domain containing 183)
- TCIRG1 (T cell immune regulator 1, ATPase H+ transporting V0 subunit a3)
- ABCA13 (ATP binding cassette subfamily A member 13)
- ANKRD61 (ankyrin repeat domain 61)
- NAT2 (N-acetyltransferase 2)
- HDAC10 (histone deacetylase 10)
- PRR19 (proline rich 19)
- IL21R (interleukin 21 receptor)
- KLK10 (kallikrein related peptidase 10)
- HSD17B6 (hydroxysteroid 17-beta dehydrogenase 6)
- ZXDB (zinc finger X-linked duplicated B)
- ZNF77 (zinc finger protein 77)
- HMGN4 (high mobility group nucleosomal binding domain 4)
- ASAP2 (ArfGAP with SH3 domain, ankyrin repeat and PH domain 2)
- TRMT44 (tRNA methyltransferase 44 homolog)
- UROS (uroporphyrinogen III synthase)
- PACSIN1 (protein kinase C and casein kinase substrate in neurons 1)
- ADAM23 (ADAM metallopeptidase domain 23)
- MTA3 (metastasis associated 1 family member 3)
- DGKA (diacylglycerol kinase alpha)
- IL27RA (interleukin 27 receptor subunit alpha)
- TMEM140 (transmembrane protein 140)
- NEMF (nuclear export mediator factor)
- L3MBTL2 (L3MBTL histone methyl-lysine binding protein 2)
- C11orf65 (chromosome 11 open reading frame 65)
- ZNF860 (zinc finger protein 860)
- MAPK8 (mitogen-activated protein kinase 8)
- ZIC1 (Zic family zinc finger 1)
- KIF15 (kinesin family member 15)
- INHBA (inhibin subunit beta A)
- SH2D5 (SH2 domain containing 5)
- ARL14EP (ARF like GTPase 14 effector protein)
- ARHGEF35 (Rho guanine nucleotide exchange factor 35)
- ZBTB45 (zinc finger and BTB domain containing 45)
- LIG4 (DNA ligase 4)
- JPH2 (junctophilin 2)
- TMEM131 (transmembrane protein 131)
- PNN (pinin, desmosome associated protein)
- STRAP (serine/threonine kinase receptor associated protein)
- MAPK10 (mitogen-activated protein kinase 10)
- MARK1 (microtubule affinity regulating kinase 1)
- PCDH7 (protocadherin 7)
- APOBEC3F (apolipoprotein B mRNA editing enzyme catalytic subunit 3F)
- MDP1 (magnesium dependent phosphatase 1)
- IFT81 (intraflagellar transport 81)
- SLC25A16 (solute carrier family 25 member 16)
- SLFN5 (schlafen family member 5)
- LCORL (ligand dependent nuclear receptor corepressor like)
- HGSNAT (heparan-alpha-glucosaminide N-acetyltransferase)
- NCEH1 (neutral cholesterol ester hydrolase 1)
- SPATA1 (spermatogenesis associated 1)
- PPP1R3E (protein phosphatase 1 regulatory subunit 3E)
- MED4 (mediator complex subunit 4)
- CPA6 (carboxypeptidase A6)
- NFE2L1 (NFE2 like bZIP transcription factor 1)
- MDFI (MyoD family inhibitor)
- MAP4 (microtubule associated protein 4)
- SLC67A1 (solute carrier family 67 member 1)
- ARL11 (ARF like GTPase 11)
- SCML1 (Scm polycomb group protein like 1)
- ATF2 (activating transcription factor 2)
- HERC3 (HECT and RLD domain containing E3 ubiquitin protein ligase 3)
- ADCY2 (adenylate cyclase 2)
- NHLRC2 (NHL repeat containing 2)
- GFM2 (GTP dependent ribosome recycling factor mitochondrial GFM2)
- TTC27 (tetratricopeptide repeat domain 27)
- SNX2 (sorting nexin 2)
- SLC2A10 (solute carrier family 2 member 10)
- CPAP (centrosome assembly and centriole elongation protein)
- HADHB (hydroxyacyl-CoA dehydrogenase trifunctional multienzyme complex subunit beta)
- CCT8 (chaperonin containing TCP1 subunit 8)
- SPG11 (SPG11 vesicle trafficking associated, spatacsin)
- HYOU1 (hypoxia up-regulated 1)
- YPEL4 (yippee like 4)
- MESP2 (mesoderm posterior bHLH transcription factor 2)
- TPH2 (tryptophan hydroxylase 2)
- FNDC3B (fibronectin type III domain containing 3B)
- TRMT10A (tRNA methyltransferase 10A)
- KCNS3 (potassium voltage-gated channel modifier subfamily S member 3)
- FGFRL1 (fibroblast growth factor receptor like 1)
- TCP10L (t-complex 10 like)
- MAZ (MYC associated zinc finger protein)
- AKAP11 (A-kinase anchoring protein 11)
- ZNF280D (zinc finger protein 280D)
- ZNF350 (zinc finger protein 350)
- ANKRD33B (ankyrin repeat domain 33B)
- PMPCB (peptidase, mitochondrial processing subunit beta)
- CHRM3 (cholinergic receptor muscarinic 3)
- CNIH3 (cornichon family AMPA receptor auxiliary protein 3)
- METTL13 (methyltransferase 13, eEF1A N-terminus and K55)
- SIX5 (SIX homeobox 5)
